STOCK1N-35874
Homo sapiens, DSigDB

Evidence: expression signature from Connectivity Map microarrays

Up in PC3 cells (24):
ANP32A, AP1S1, APH1A, BAX, COG5, CSTF2T, CTSZ, CXCL8, CYP1B1, DCAF7, FKBP4, GDF15, HIRA, HSPA1A, HSPA1B, LMNB1, MAGOH, PFDN6, PPP3R1, RCC1, SIM2, SLC39A7, SPATS2L, STIP1
